Gene list: CPC017 MCF7 24H-aloisine-10.0
Species: Homo sapiens
Database: Enrichr library LINCS L1000 Chem Pert
Set type: genes differentially expressed after treatment with a drug or compound
Resource: https://clue.io/

Up-regulated or higher (30):
GYG2, LSM14A, HDGFL3, FAM120A, NR3C2, MARS1, ASCL1, HTR5A, KBTBD2, FAM149B1, ZNF821, DTX2, HLF, ADD3, EIF2S2, DNPH1, CPNE6, IFNW1, CBFA2T2, ARHGAP35, NET1, BRD3OS, PRAF2, IKBKB, NUP188,
BHLHE40, TCERG1, TEX10, ESR1, HLTF

Down-regulated or lower (13):
- ASGR1 (asialoglycoprotein receptor 1)
- CDKN1A (cyclin dependent kinase inhibitor 1A)
- TUBB6 (tubulin beta 6 class V)
- GFI1B (growth factor independent 1B transcriptional repressor)
- PPBP (pro-platelet basic protein)
- ASB1 (ankyrin repeat and SOCS box containing 1)
- PTMA (prothymosin alpha)
- GFUS (GDP-L-fucose synthase)
- TMEM97 (transmembrane protein 97)
- GPATCH3 (G-patch domain containing 3)
- CLEC1B (C-type lectin domain family 1 member B)
- IL17RC (interleukin 17 receptor C)
- STMN1 (stathmin 1)
